# CPC006 A375 24H-thiazolopyrimidine-40.0

Organism: Homo sapiens
Source: Enrichr library LINCS L1000 Chem Pert
Set type: genes differentially expressed after treatment with a drug or compound
Resource: https://clue.io/

Up-regulated or higher (153):
ABCA5, ABCA6, ABI2, ABR, ACTG1, ADCY2, ADH5, AKR1C2, AKR1C3, ALDH1L1, ALDH3A1, ALDH3A2, ALDH7A1, ALG12, ALG8, ANP32A, ANP32E, AP2S1, APC, APOE, AQP1, ARHGAP12, ARHGEF3, ARID5A, ASAP2,
ASCC1, ASRGL1, AURKA, BAP1, BCL2L14, BCR, BICRAL, BTF3P11, C11ORF48, C11orf71, C2CD5, CA14, CAP1, CAPG, CBLL1, CCDC144A, CCDC59, CCL25, CCND1, CD244, CDHR1, CDKN3, CEP76, CERS4, CHMP4A,
CHRNA9, COL1A1, COL8A2, CPD, CREBL2, CRTC1, CTBP2, DAP, DAPK1, DCAF10, DDX18, DDX31, DECR2, DLEC1, DNAH9, DNASE1L2, DNMT3L, DOCK6, DOCK9, DRD2, DYNLT3, EDA, EIF3M, EPOR, ERG,
ERLIN1, EZH1, FAM13B, FBXL12, FBXO11, FBXO9, FERRY3, FGD1, FOXRED2, FTSJ3, FUT1, GAL3ST1, GAR1, GPD2, GREM2, GRID2, GRSF1, GTSE1, H4C1, HADH, HCRTR2, HDAC1, HECW1, HEMK1, HLF,
HNF4G, HNRNPM, HSD17B11, IGHM, ITSN2, JPT2, JUN, KCNK5, KIF5C, KRT5, LAMA2, LAP3, MAGOHB, MAIP1, MIIP, MNAT1, MTCL1, MVB12B, NOSIP, NR0B1, NR0B2, NR2F6, OAT, PAX4, PCLAF,
PHKB, PKP3, PLCE1, PLK1, PLS1, POLE2, PPARG, PPFIBP1, PRCP, PRKAG2, PTK2B, RARB, RASGRP2, RECK, RGS9, SIGLEC8, SLC27A3, ST3GAL6, STXBP2, SYK, SYNGR3, TCERG1, THAP11, TOR1AIP1, UBQLN2,
UNC93B1, VWA7, YIPF1

Down-regulated or lower (248):
CLTC, CDK10, TGFBR2, CSGALNACT2, CDK16, RRP12, MYO1F, DNAJC1, CTNS, RC3H2, OXCT1, CDC25A, SGCB, CLEC7A, FRAT2, GUCA2B, CLN3, HPCA, ARHGAP33, TEDC2, ISL1, GRK3, CLIC3, KCNA6, CRK,
H2AC8, ELMO1, PIP4K2B, CDC14B, EPB41L1, PUF60, AP4S1, GPR25, LSR, GK, DAG1, ST6GALNAC2, CDKL5, SYNRG, FOLH1, GPX7, AP1S1, PIERCE1, ACTR5, CALR, BCAR3, GPLD1, CPNE6, EBP, FGF18,
COX6A1, NENF, GPATCH3, EPHA4, HNRNPC, CNIH1, ARHGDIB, IL1R1, IKBKE, CAPN9, BTN3A1, CABP1, CTSE, FERMT2, AKTIP, ABCE1, COL10A1, FGFR3, GHRHR, NTRK2, EIF4EBP1, JMJD6, EIF5A, FAM53B, CEP57,
MACF1, ADO, ACSBG1, FGFR2, H2AZ2, IGF1R, CCZ1, FBXW4P1, CHL1, C2CD2, ARMCX5, TMEM230, ASS1, ALOX12B, ADAMTS2, ARMC8, GABRR2, GMNN, PCM1, COL16A1, NGRN, RPN1, GML, SHC1, FUBP1,
ACTA1, CES3, HIF1AN, DNAJC9, COX5B, CETP, ALOX5, ATP6V0A2, COL5A1, ATF7IP, GNB3, SACK1E, CACNB1, MTA1, AGGF1, ACOT13, ARMC9, NT5DC2, PTK2, STAT5B, DCAKD, DKC1, MYL9, GHR, ADGRE3,
SUGCT, FGFR1, CDC16, CCHCR1, GMIP, CDC14A, ARL1, CYP19A1, BCL6, FUT2, CENPA, ATP5MJ, ARSB, CHST3, BMP1, CNTLN, ANKRD13C-DT, CDH18, CRB1, DNPH1, DLX4, CCNC, H2AC4, LOC440434, CD86,
ALOX12, CLDN11, PTPRC, HROB, CNOT4, CD84, KIFBP, C19orf53, EED, CYP2D6, ADCY1, CTNNA1, LAMA3, GRIN1, H2BC5, RREB1, HBB, APOA1, COPE, GFI1B, GRN, GABRG2, HES1, CADM4, COX7A2,
AICDA, PGM1, ADAM5, CRYBB1, ERG28, CD6, FCAR, AMD1, APPBP2, H2AC6, EGFL6, PSME2, DFFB, DBI, CYP4F11, COPB2, ATRN, DEGS1, IFNA14, DBN1, TIMM17B, CDC123, ACTB, PAFAH1B3, ATP8B4,
ABCC3, COL4A6, FLJ11292, ANKRD36BP2, CXCL1, CDK2, IFNA16, AMH, WASF3, AHCYL2, TFDP1, GPM6A, STK39, DAXX, ASB1, GUCY1A2, ADGRB3, EGFR, EIF4G1, GTF2A1, APAF1, CLTCL1, RPL39L, PPID, DOT1L,
CYP2C9, GMPR2, TRAM2, AURKA, BRCA2, CEACAM5, PPP1R15A, TMCO1, DUSP3, CASK, CD47, CNTNAP1, RADX, ECEL1, TMEM259, ZC2HC1C, AP1S2, HNRNPL, COPZ1, FRAT1, FLAD1, FXYD3, ERN1
